Set: BRD-K53461563_-666_MCF7_6.0_h_10.0_um
Species: Homo sapiens
Database: Harmonizome dataset LINCS L1000 CMAP Signatures of Differentially Expressed Genes for Small Molecules
Set type: small molecule perturbation
Association: gene-small molecule associations by differential expression of gene following small molecule perturbation
Measurement: gene expression by L1000 assay

Increased expression (62):
CHI3L2, PLPP3, ANXA4, SLC2A3, KLHL7, TUSC3, PROM1, CLCA2, PER1, MXRA7, CHI3L1, QPCT, HILPDA, S100A7, CRABP1, MSMO1, NOTCH1, FRZB, S100A9, GGH, VCAM1, S100A8, TMEM45A, FADS1, FASN,
SAT1, RGS1, ACOT7, AKR1C3, FHL1, EMP3, MTSS1, ACLY, MAGEA3, PAPSS2, 1060P11.3, PLAGL1, FOXG1, FN1, G6PD, MLLT11, PCK2, FEZ1, SCD, PEG10, FABP7, VIM, HEY1, MAGEA6, ID1,
SDC1, FGFR2, GPM6A, MAPKAPK5, NES, SEL1L3, H1-10, TAPBP, S100A14, GPM6B, MMP1, DDIT4

Decreased expression (36):
- DCN (decorin)
- ANKRD10 (ankyrin repeat domain 10)
- WT1 (WT1 transcription factor)
- HSPA8 (heat shock protein family A (Hsp70) member 8)
- GLUL (glutamate-ammonia ligase)
- F5 (coagulation factor V)
- ATP5MJ (ATP synthase membrane subunit j)
- TESC (tescalcin)
- RSL1D1 (ribosomal L1 domain containing 1)
- ATF5 (activating transcription factor 5)
- P4HTM (prolyl 4-hydroxylase, transmembrane)
- TIMM9 (translocase of inner mitochondrial membrane 9)
- ACTA2 (actin alpha 2, smooth muscle)
- CCNF (cyclin F)
- SFPQ (splicing factor proline and glutamine rich)
- HSPA2 (heat shock protein family A (Hsp70) member 2)
- HOXC6 (homeobox C6)
- G3BP1 (G3BP stress granule assembly factor 1)
- SELENOP (selenoprotein P)
- RPL37A (ribosomal protein L37a)
- CHL1 (cell adhesion molecule L1 like)
- TMEM87A (transmembrane protein 87A)
- MTUS1 (microtubule associated scaffold protein 1)
- ENPP2 (ectonucleotide pyrophosphatase/phosphodiesterase 2)
- TSPAN1 (tetraspanin 1)
- GALNT12 (polypeptide N-acetylgalactosaminyltransferase 12)
- SMAD1 (SMAD family member 1)
- AGR2 (anterior gradient 2, protein disulphide isomerase family member)
- COL15A1 (collagen type XV alpha 1 chain)
- TSEN2 (tRNA splicing endonuclease subunit 2)
- ESR1 (estrogen receptor 1)
- CCNE2 (cyclin E2)
- UTP14A (UTP14A small subunit processome component)
- FOLR1 (folate receptor alpha)
- KEAP1 (kelch like ECH associated protein 1)
- MAFB (MAF bZIP transcription factor B)
